# Liver RNA M14 Module (Cyan) PMID26900923

Organism: Mus musculus
Source: Enrichr library HDSigDB Mouse 2021
Set type: gene signatures collected for Huntington's disease research
Resource: https://www.hdinhd.org/

Genes (910):
Aak1, Abca1, Abcb10, Abcf1, Abcf2, Abcf3, Abhd13, Acbd3, Actr1a, Actr1b, Adam17, Adam9, Adat1, Adgra3, Adpgk, Aen, Afg2a, Afg2b, Aggf1, Agpat1, Agps, Agtpbp1, Aimp2, Akap13, Akirin1,
Akt1, Alg11, Alg12, Alg2, Alkbh5, Als2, Anapc1, Ankib1, Ankrd13a, Ankrd13c, Ankrd17, Ankrd26, Ankrd52, Ankrd9, Anks3, Ap1g1, Apex2, Arf6, Arfip2, Arhgap35, Arhgef3, Arl1, Armc1, Aste1, Atad2,
Atad2b, Atf6, Atg16l1, Atp13a1, Atp13a3, Atp1a1, Atp2a2, Atp2b1, Atp2c1, Atp6ap1, Atp6v0a2, Atp9b, Atrn, Atxn7, B4galt5, B4galt7, Bag3, Bag5, Baiap2, Banp, Bap1, Baz1a, Baz1b, Bcl2l13, Bdp1,
Becn1, Bet1l, Bhlha15, Bicd2, Blzf1, Bmp1, Bms1, Brix1, Brpf1, Brwd1, Btaf1, Btbd10, Bysl, C2cd2l, Cab39, Cacul1, Camsap1, Camsap2, Cand1, Capza1, Caskin2, Cbfb, Ccar1, Ccdc117, Ccdc127,
Ccdc134, Ccdc137, Ccdc157, Ccdc86, Ccnf, Ccnyl1, Ccp110, Cdc27, Cdc37l1, Cdc42bpb, Cdc42ep4, Cdc42se1, Cdc5lrt1, Cdc73, Cdca7, Cdk11b, Cdk7, Cebpz, Celf1, Cep350, Cep76, Cep97, Cfap184, Cflar, Cggbp1,
Cgnl1, Chchd4, Chd3, Chd7, Chd9, Cherp, Chordc1, Cks1b, Clasp1, Clcn3, Cldnd1, Clec16a, Clip1, Clp1, Cmtm4, Cnot4, Cntf, Coa5, Cog3, Cog8, Cox10, Cped1, Cpsf2, Cpsf6, Creb1,
Creb3l2, Crk, Crnkl1, Cry1, Crybg3, Cse1l, Csnk1d, Cspp1, Cstf3, Ctcf, Ctdp1, Ctif, Ctu1, Cxcl12, Cxxc1, Cys1, Dact1, Dcaf1, Dcaf10, Dcaf5, Dcph1, Dcun1d2, Dcun1d3, Dda1, Ddb1,
Ddhd2, Ddit3, Ddx19b, Ddx20, Ddx21, Ddx24, Ddx27, Ddx31, Ddx41, Ddx42, Ddx46, Ddx50, Ddx51, Ddx55, Ddx6, Desi1, Dgkd, Dhx15, Dhx30, Dhx33, Dhx38, Dhx8, Dhx9, Dicer1, Dis3,
Dmd, Dmxl1, Dnaja1, Dnaja4, Dnajb1, Dnajb9, Dnajc11, Dnajc18, Dnajc25, Dnajc5, Dnase1, Dnttip2, Dock5, Dot1l, Dph2, Dpp8, Dst, Dusp11, Dusp3, Dvl3, Dync1h1, E2f3, E2f4, Eaf1, Edem3,
Edrf1, Ehmt1, Eif1ad, Eif2ak3, Eif2b1, Eif2b4, Eif4e2, Eif4enif1, Eif4g1, Eif4g2, Eloa, Eml4, Emsy, Entpd7, Entr1, Eogt, Ep400, Epb41, Erc1, Ercc8, Ern1, Ero1a, Esf1, Etf1, Etfbkmt,
Etnk1, Exoc5, Exoc8, Exog, Exosc1, Extl3, Eya3, Fam220a, Fam222b, Fam53a, Fam98a, Farsa, Fastkd5, Fbxl19, Fbxo33, Fbxo34, Fbxo42, Fbxo45, Fbxw11, Fem1a, Fem1b, Ficd, Fip1l1, Flnb, Flrt1,
Fndc3a, Foxk2, Frrs1, Ftsj3, G3bp1, Gak, Galnt1, Galr2, Gapvd1, Gcc1, Gck, Gda, Gemin4, Get1, Gigyf2, Glyctk, Gmps, Gna11, Gnai3, Gnb1, Golga1, Golga3, Golga4, Golga5, Golph3,
Golph3l, Golt1b, Gon4l, Gpat4, Gpd2, Gpkow, Grina, Grk4, Grwd1, Gsk3b, Gtf2e1, Gtf2e2, Gtf2f1, Gtf2f2, Gtf3c1, Gtpbp4, Gusb, Hacd3, Hccs, Heatr1, Heatr3, Heatr5a, Heatr5b, Heatr6, Hectd1,
Hells, Herc1, Herc2, Hes6, Hgh1, Hip1r, Hira, Hirip3, Hmgxb3, Hnf4a, Hnrnph1, Hnrnpul2, Hook1, Hs3st3b1, Hspa1b, Hspa8, Hsph1, Htt, Huwe1, Icmt, Idh3a, Ift54, Ik, Ilrun, Ing3,
Inhbc, Ino80e, Ints5, Ints8, Ipo13, Ipo7, Ippk, Irak1, Irgq, Itfg1, Itga10, Itpr1, Jagn1, Jmjd6, Kansl1, Kat14, Kbtbd4, Kbtbd7, Kbtbd8, Kdm5c, Khdc4, Kif26b, Kif5b, Kifbp, Klhdc10,
Klhl25, Kpna1, Kpna2, Kpna4, Kpna6, Krit1, Kti12, Kyat3, L3mbtl2, Larp4, Larp4b, Lats2, Ldah, Lig4, Lime1, Lin52, Lins1, Lman2l, Lmnb2, Lmtk2, Lrpprc, Lrrc14, Lrrc28, Lrrc47, Lrrc73,
Lrrc8a, Lsg1, LTO1, Luc7l, Lysmd3, Lyst, Magi3, Mak16, Man1a2, Man1b1, Man2a1, Map2k1, Map3k2, Map3k7, Mapk14, Mapre1, Mark3, Mars2, Mat2a, Mavs, Max, Mcm3ap, Mdn1, Meaf6, Med18,
Med20, Med22, Men1, Metap1, Metrnl, Mfhas1, Mfsd11, Mgat2, Mgll, Mical3, Mief1, Mis12, Mllt1, Mlst8, Mlx, Mosmo, Mphosph10, Mphosph8, Mphosph9, Mpp4, Mrm3, Mrs2, Mrtfa, Mrtfb, Mtf1,
Mtmr10, Mtmr12, Mtrex, Mttp, Mycbp2, Myo19, N4bp1, Naa16, Nabp1, Nacc1, Nadk, Napb, Nbeal2, Ncbp1, Ncdn, Nck1, Ncor2, Ndrg3, Ndufaf4, Necap1, Nek9, Nemf, Neurl4, Nf2, Nfatc2ip,
Nfic, Nfxl1, Ngdn, Nifk, Nip7, Nipa2, Nkrf, Nktr, Nmd3, Noa1, Nob1, Noc3l, Nol10, Nol11, Nol8, Nol9, Nolc1, Nomo1, Nop14, Nop2, Nop56, Nop58, Nploc4, Nprl3, Nrbf2,
Nsd1, Nsd2, Nsd3, Nsrp1, Nsun5, Nup155, Nup188, Nup35, Nup98, Nus1, Nvl, Ogdh, Ogfod1, Opa3, Orc2, Osbpl8, Otud3, Otud6b, Otud7b, P4ha1, P4ha2, Paf1, Pafah1b2, Pak2, Palld,
Papola, Papolg, Parg, Pawr, Pbx3, Pcid2, Pcp4l1, Pcsk7, Pdcd11, Pde12, Pde4dip, Pde8a, Pdgfrl, Pdhx, Pdlim5, Pdxp, Pdzd4, Pdzd8, Pelo, Pgam5, Pgs1, Phf20l1, Phf5a, Phf8, Phospho2,
Phrf1, Phtf2, Pi4k2b, Picalm, Piga, Pik3r1, Pikfyve, Pinx1, Pitpna, Pkp4, Plekha1, Plekha8, Plin5, Polr1a, Polr1b, Polr2b, Polr3e, Pom121, Pomt2, Ppan, Ppfia1, Ppil4, Ppm1g, Ppme1, Ppp1r15b,
Ppp1r2, Ppp1r3b, Ppp2r2a, Ppp2r5b, Ppp2r5e, Ppp4r1, Ppp4r2, Ppp6c, Pprc1, Prdm15, Prdm2, Prelid3b, Prep, Prkaa1, Prkar2a, Prkrip1, Prmt5, Prpf3, Prpf4, Prpf40a, Prpf4b, Prss53, Psme4, Ptcd2, Ptdss1,
Ptpn11, Pura, Pus7, Pwp1, Pwp2, Pwwp2b, Pxk, R3hdm1, Rab35, Rab5if, Rab6a, Rabgef1, Rabl6, Rad17, Rad51c, Rad54l2, Ralbp1, Ralgapb, Ranbp2, Rangap1, Rap2a, Rapgef1, Raph1, Rbbp8, Rbm10,
Rbm14, Rbm15b, Rbm19, Rbm26, Rbm27, Rbm4, Rbm6, Rbsn, Rcc1, Rcor1, Rdh13, Reep3, Rexo4, Rhbdl1, Rhot1, Ric8b, Riok3, Rnf168, Rnf185, Rnf20, Rnf215, Rpl7l1, Rpp14, Rprd1a, Rprd1b,
Rps6kb1, Rrp12, Rrp8, Rrs1, Rspry1, Rtf1, Rundc1, Safb, Sar1a, Sbf1, Scaf8, Scarb2, Scyl2, Sdad1, Sec14l1, Sec16a, Sec23ip, Sec31a, Secisbp2l, Senp1, Senp2, Senp3, Senp5, Serpine2, Sesn2,
Setd4, Sf3a1, Sf3a3, Sf3b4, Sfi1, Sfpq, Sh3bp5l, Shb, Shld2, Sidt2, Sir2l1, Slain2, Slc10a3, Slc12a2, Slc16a13, Slc25a19, Slc30a5, Slc30a7, Slc30a9, Slc35a3, Slc35a4, Slc35c1, Slc35e3, Slc38a12, Slc39a10,
Slc39a2, Slc39a6, Slc4a1ap, Slc5a3, Slc72a1, Slmap, Sltm, Slx4, Smarca5, Smarcc1, Smg5, Smg7, Smg8, Smn1, Snapc1, Snip1, Snx11, Snx27, Spag1, Spty2d1, Srm, Srpk1, Srsf7, Ss18, Ssh2,
St13, St3gal4, St7l, Stim2, Strn3, Stx16, Stxbp5, Suco, Supv3l1, Surf6, Swt1, Synj1, Syvn1, Tada2b, Taf2, Taf3, Taf4b, Tagln3, Taok2, Tarbp1, Tatdn2, Tbc1d2b, Tbl2, Tcea1, Tcerg1,
Tecpr2, Tedc2, Tent4a, Terf2ip, Tfdp1, Tgfbr1, Tgfbrap1, Tgs1, Thap1, Thap12, Them4, Thoc2l, Thumpd3, Tigar, Tigd5, Timm10, Timm29, Tle1, Tle4, Tm9sf3, Tmcc1, Tmed8, Tmem200b, Tmem248, Tmem39a,
Tmem43, Tmem64, Tmem79, Tmx1, Tnpo3, Tns1, Togaram1, Top1, Topbp1, Tor1b, Tox4, Tpp2, Trak2, Trappc10, Trappc14, Trim39, Trim65, Trmt10c, Trmt1l, Trmt2a, Trmt44, Trmt61a, Tsku, Tsr1, Tstd2,
Ttc17, Ttc7b, Tti1, Tti2, Ttl, Ttll4, Ttpal, Tubgcp4, Tubgcp6, Tulp4, Tut1, Twf1, Txlna, Txndc11, Txnl4a, Uap1, Uba6, Ubac1, Ubap2, Ube2f, Ube2j1, Ube2o, Ube3a, Ubfd1, Ubl4a,
Ublcp1, Ubn2, Ubp1, Ubqln4, Ubr4, Ubr5, Ubxn2a, Ufsp1, Ulk1, Ulk2, Upf1, Urb1, Urb2, Urgcp, Usp1, Usp10, Usp15, Usp16, Usp19, Usp24, Usp31, Usp34, Usp36, Usp37, Usp38,
Usp39, Usp42, Usp46, Usp47, Usp7, Uspl1, Utp20, Utp25, Utp4, Vasn, Vcf1, Vcl, Vkorc1l1, Vmp1, Vps37a, Vps37c, Vps4a, Wasf1, Wdr12, Wdr3, Wdr37, Wdr43, Wdr7, Wdr74, Wdr75,
Wdr77, Wdr82, Wnk1, Wnt2b, Wwc1, Xpnpep3, Xpo5, Xpot, Xpr1, Yap1, Ykt6, Yrdc, Ythdc2, Ythdf1, Ythdf3, Ywhag, Ywhah, Zbtb40, Zbtb41, Zbtb6, Zbtb8a, Zc3h13, Zc3h7a, Zdhhc16, Zdhhc5,
Zdhhc7, Zgpat, Zhx2, Zmat3, Zmynd19, Zscan22, Zswim1, Zswim5, Zw10, Zzef1

Study: PMID:26900923
